3hr ethambutol
Rattus norvegicus, Enrichr library TG GATES 2020

Set type: genes differentially expressed in rat or human cells and tissues after a compound
Resource: https://toxico.nibiohn.go.jp/english/

Genes (86):
Acot2, Acot4, Adora2b, Alas1, Aldh18a1, Aldh1b1, ALDR5, Aqp7, Arl4a, Tat, Atg10, C10h5orf15, Ccn2, Cdc42ep4, Cebpb, Cish, Clec4m, Col4a5, Coq10b, Cpt1a, Ddit4, Edc3, Eif1a, Enc1, Fbxo30,
Foxa2, Gja4, Gstm7, Herpud1, Hes1, Hmgcr, Igfbp1, Il1b, Insig1, Irf2bp2, Klf15, Klf9, LOC100909739, Lpin1, Lurap1l, Lysmd4, Mfsd2a, Mid1ip1, Mmd2, Mt2, Nedd9, Nfkbiz, Nim1k, Nr1d1, Nr1d2,
Onecut2, Pcdh18, Pde4b, Pex11a, Pim3, Pla2g2a, Ppcs, Proser2, Pxmp4, Rab30, Ramac, Rapgef5, Rell1, Riox1, Rpia, Rtp3, Sh3bp5, Simc1, Slc25a32, Slc25a33, Slc38a2, Slc6a9, Slco1a4, Spring1, Tent5c,
Tle1, Tmcc1, Tom1l2, Tsku, Tspyl4, Txnrd1, Vgll4, Vnn1, Xk, Zeb2, Zfp189
